Organism: Homo sapiens
Source: Enrichr library LINCS L1000 Chem Pert
Set type: genes differentially expressed after treatment with a drug or compound
Resource: https://clue.io/

Up-regulated or higher (62):
AAK1, AASS, ABHD6, ACTL7A, APMAP, ARHGAP19, ARSD, ASB4, ATP2B3, ATP6V0E1, BCL7C, BRD3OS, C2CD5, CAD, CCND2, CDC14B, COPS7B, COPS8, CXCR4, DCAF8, ENPP1, FKBP1A, HLA-DRA, HUNK, HUS1,
IFT122, IGHM, IKZF1, IL16, INF2, ING1, INTS9, ITGA2, ITGB2, KBTBD11, KCND3, KCNK5, KLHL22, KNG1, LMO4, LOC100499177, LRPAP1, LSM14A, MACF1, MAMLD1, MARS1, MSX1, NPRL3, NRF1, ORC1,
PGAM1, PMS2P5, PPP1R14B, RABEPK, RAD50, TAF1A, TEAD3, TMEM230, TXNRD1, UBR7, WASHC3, XPNPEP1

Down-regulated or lower (33):
ACSBG1 ADAP2 ADCK2 ALDH3A2 ARL2BP ATF7IP AURKA BABAM2 BCAT1 CA14 CASP10 CASP2 CCNF CIB2 CLDN7 CREBZF DBP DDX19A DHRS2 DNAAF2 ESRP2 F11R HEATR1 IGF2R NMT1
NOS3 PLXDC1 PUM2 SERPINB3 SLC22A1 SLC38A6 SSTR3 YJU2

Gene set: CPC003 HCC515 24H-fluvoxamine maleate-10.0
